# CPC012 HCC515 6H-BRD-K72238567-10.0

Organism: Homo sapiens
Source: Enrichr library LINCS L1000 Chem Pert
Set type: genes differentially expressed after treatment with a drug or compound
Resource: https://clue.io/

Up-regulated or higher (54):
- PIP4K2A (phosphatidylinositol-5-phosphate 4-kinase type 2 alpha)
- IQCC (IQ motif containing C)
- PTGDR (prostaglandin D2 receptor)
- IDH3G (isocitrate dehydrogenase (NAD(+)) 3 non-catalytic subunit gamma)
- HAVCR1 (hepatitis A virus cellular receptor 1)
- NOX1 (NADPH oxidase 1)
- ITGB3 (integrin subunit beta 3)
- DTNA (dystrobrevin alpha)
- BBLN (bublin coiled coil protein)
- HNRNPA3 (heterogeneous nuclear ribonucleoprotein A3)
- PLA2G2E (phospholipase A2 group IIE)
- DOCK6 (dedicator of cytokinesis 6)
- AAGAB (alpha and gamma adaptin binding protein)
- PHC1 (polyhomeotic homolog 1)
- IL22RA1 (interleukin 22 receptor subunit alpha 1)
- RGS9 (regulator of G protein signaling 9)
- COL4A3 (collagen type IV alpha 3 chain)
- SEC63 (SEC63 protein translocation regulator)
- XK (X-linked Kx blood group antigen, Kell and VPS13A binding protein)
- BABAM2 (BRISC and BRCA1 A complex member 2)
- KERA (keratocan)
- NR0B1 (nuclear receptor subfamily 0 group B member 1)
- NALF2 (NALCN channel auxiliary factor 2)
- ELL (elongation factor for RNA polymerase II)
- KIF22 (kinesin family member 22)
- INPP5B (inositol polyphosphate-5-phosphatase B)
- ANXA2P1 (annexin A2 pseudogene 1)
- CACYBP (calcyclin binding protein)
- ANXA2P2 (annexin A2 pseudogene 2)
- CMTM6 (CKLF like MARVEL transmembrane domain containing 6)
- MAPRE3 (microtubule associated protein RP/EB family member 3)
- IER3IP1 (immediate early response 3 interacting protein 1)
- KLHL27 (kelch like family member 27)
- CROCCP3 (CROCC pseudogene 3)
- CDC14A (cell division cycle 14A)
- LHX1 (LIM homeobox 1)
- FOXM1 (forkhead box M1)
- RAB11FIP2 (RAB11 family interacting protein 2)
- BBIP1 (BBSome interacting protein 1)
- GJD2 (gap junction protein delta 2)
- YRDC (yrdC N6-threonylcarbamoyltransferase domain containing)
- MARS1 (methionyl-tRNA synthetase 1)
- INF2 (inverted formin 2)
- IPPK (inositol-pentakisphosphate 2-kinase)
- BCLAF1 (BCL2 associated transcription factor 1)
- P2RY2 (purinergic receptor P2Y2)
- PTPN22 (protein tyrosine phosphatase non-receptor type 22)
- NOTCH2 (notch receptor 2)
- NR0B2 (nuclear receptor subfamily 0 group B member 2)
- NPAS2 (neuronal PAS domain protein 2)
- ITIH3 (inter-alpha-trypsin inhibitor heavy chain 3)
- WASHC3 (WASH complex subunit 3)
- LMO4 (LIM domain only 4)
- NOS2 (nitric oxide synthase 2)

Down-regulated or lower (109):
SMYD3, HFE, ASGR2, SLC35A1, ACVRL1, SPR, IGHM, ALX3, DAP, PHKB, BIN3-IT1, FUT7, ASMTL-AS1, HCN2, CKB, EIF1AX, ADAMTS7, KAT6A, CCR9, AURKA, ARL6IP1, DNAL4, ASIC2, FAIM, CARMIL1,
ADAM23, ATP1A1, A1CF, CCL5, BNIP3L, ATP2B2, GATA3, DNM1, BHLHE40, HSD17B11, ARHGAP44, ACAA1, KIF5C, AMACR, PLK1, HOMER2, AP2S1, ABCA5, ECH1, ERAP1, ZNF586, CTRL, C6orf62, SPAG7, NALF1,
SH3BP5, EVL, MNAT1, EHMT1, GLRX, CALU, ARID5B, BAG4, GART, CD6, GOSR1, ANGPTL2, PPAT, C11orf71, JMJD6, CA4, EED, CD2BP2, CASP10, MELK, GJB1, JPT2, SMNDC1, OXA1L, CASC3,
CDC42BPA, HDAC6, EML3, H4C4, FAM149B1, GAL, CALM1, FMO2, ABCA6, HOXD11, ABCF1, AICDA, HSPH1, AQP1, FLJ42627, ADH5, CORO1A, HIP1R, CCN2, ARL4D, PPIL2, CYP27B1, ABLIM1, XPO7, CDKN1C,
HCG4B, PHGDH, LIPA, CLDN7, IPO13, AMDHD2, IPO9, ADAM22, DAPK3
